Organism: Homo sapiens
Source: Enrichr library RummaGEO DrugPerturbations 2025
Set type: genes differentially expressed after treatment with a drug or compound
Resource: https://rummageo.com/

Up-regulated or higher (664):
ZBED8, HMMR, CD55, KBTBD2, SLC10A4, PCLAF, TSEN2, PLXND1, TMEM97, CENPA, GSDME, KCNMB3, LRRC8C, ZNF273, EFCAB11, INPP5F, ACSS1, LDLRAD3, EFNA5, ZNF605, PALD1, CAV1, ICA1L, CNNM4, YPEL2,
ZNF107, SNX22, GGCT, RIPOR2, ZFY, ASF1B, PELI1, ZNF367, ITGA4, LAMA5, GCHFR, THOC3, FZD2, SLC16A9, REC8, PRNP, GLRA3, RAPGEF2, TNRC6C, PPP1R26, IL19, CALU, ZNF880, SYDE2, PFN2,
EDEM3, MYLIP, GON7, ADAMTS7, CARHSP1, PAQR4, ZGRF1, RERE, KCTD20, PSTPIP2, LPGAT1, ANKRD13A, PDIA5, DENND2D, SLC17A9, UBTD2, SLC16A6, MPIG6B, GINS1, PRPF38B, GPR183, TBC1D16, E2F2, DENND2C, CHRNA6,
PM20D2, PLCXD1, C1orf21, ADAM17, CDKN2C, TCF7L1, RAD51AP1, ATAD2, FIGNL1, CTNNAL1, FNDC3B, E2F8, ERAP2, POGLUT2, FGFRL1, MMRN1, ZNF253, HLA-DRB3, C8orf33, USP1, PIK3AP1, TRAF5, POLK, KLRF1, KCNA3,
H4C15, ESCO2, KIF2C, ZNF850, LARGE1, GPCPD1, DLGAP5, HHAT, TBC1D14, NXT2, ATAD5, CCNB2, CETP, NETO1, C21orf58, PEG10, NFIL3, ALG2, CHST2, HSPA5, ANLN, SATB1, RFC3, FOXM1, IL10,
C19orf81, TRAIP, ACOT2, CAMK2N2, NCAPH, POLD2, AIMP1, DHX32, UIMC1, PLAC8, PPIB, EPB41, KDELR2, LIN54, MIOS, SKA1, SLC2A5, CDCA7L, RTL6, SLAMF6, USP9Y, TUBGCP3, KLHL8, P3H2, TGFBR1,
HCN3, POLE3, IKZF1, IL17D, CR2, TRABD2A, CCNE2, ACKR3, PLK4, LTB, ABCA1, JSRP1, MYDGF, WHRN, ARHGAP6, IL16, FBXO34, ZNRF2, IGF1R, SLC35G2, NUSAP1, PIK3R6, ARHGAP24, DSCC1, ACTL10,
PDE4A, TIAM2, ITGB3BP, EZH2, DAPK2, NUDT2, CLHC1, TGFBR3, MPST, CREB5, CAMK1D, ACSL3, SLC25A37, MZT2A, KLHL13, ELOVL6, IFI44L, HJURP, HMGCS1, TOP6BL, HEY1, PCDHA6, SEL1L3, MFAP3, CELSR1,
DENND1B, ELL3, BET1, TLR1, BANK1, CDK1, ADCY8, ZFAT, AICDA, PTPRC, TSTD1, SNX30, RAD51, EPB41L5, STARD13, PRR5, TMPRSS3, H2AC11, HTRA1, MMAB, TOPBP1, AUH, SELL, TBXT, KREMEN2,
NEMP1, HPDL, CCDC187, ARHGEF7, ERN1, ZNF519, RUMY2, GARNL3, UXT, POC1A, SUSD3, TMOD1, PAQR8, PLAG1, SLC50A1, PDE3B, EMB, MAP4K4, LONP1, TXNDC16, COA1, PKN3, GTSE1, BCL2L10, RNF125,
CELSR2, PTPN2, ZFAND2A, ZNF92, MASTL, RFC2, RBPMS2, H2BC15, CD300C, DNA2, DPP4, HIP1, ANKRD10, GINS2, OLFML2A, MROH8, FUZ, PBK, HMGB2, MCM8, SMC4, SETD7, UTY, PLEKHA7, OIP5,
CMC4, COG3, SLC43A1, ZNF395, CTBS, CAMK4, SLC4A9, MZB1, TBL2, ZNF718, CENPI, ZNF469, AGTPBP1, FAM171A1, NRIP1, MANF, ZWINT, DEPDC1, C15orf62, SEPTIN3, SH3GLB2, FGD2, DPM1, NUCB2, FMNL2,
MGAT4A, MAN1B1, DIPK2A, KNTC1, CCNA2, SH2D4B, EMID1, PRIM1, NT5DC2, DMKN, PALM2AKAP2, SLC39A10, SLC39A4, MPLKIP, FANCC, ADD3, RHOH, B3GALT9, KLHL14, SDC1, FKBP11, TP53INP1, GPX7, CDCA7, KANK2,
SLC23A1, TLR6, VRK1, LDHC, ARRDC4, TRIB2, H2BC21, PCDHA4, GPD1L, KDM5D, BRIP1, FAR1, FCGR2C, RASGRP2, GNLY, IGF2BP3, MYBL2, H3C7, PPIF, KLF3, GMNN, CUX1, FAM114A1, FZD9, SMARCB1,
TOP2A, TREML2, CLIC4, PIGV, RECQL4, AK4, TMEM143, RNASEH2B, TRAPPC6A, ANO7, TSPAN3, FAM76B, GRAP2, EXO1, CRTAM, KIFC1, TMC3, RAD17, FANCI, SAPCD2, SNAP25, COCH, TACC3, FANCM, DNHD1,
PON2, MSH5, PGM3, POMT1, CENPL, IRAK3, AIF1, CDC6, RRM2, SSTR3, ZNF891, ISG20, IMMP2L, SERPINB6, RAB31, SLC33A1, CXCR4, ALOX5AP, GAS2, GDA, DRC4, CD99, ANKS6, ZNF429, PTPN13,
SPDYE16, CENPM, LDLR, CHPT1, EFCAB9, MND1, MYBL1, AVL9, CKAP2L, THAP9, CLBA1, SLC7A7, FZR1, CORO2A, RPE, PHACTR1, ST6GALNAC3, GAA, CDCA5, BCHE, TSPAN14, SQLE, PRKD3, POPDC1, TRIM31,
MCFD2, GRAMD1C, NDC80, DMTF1, OTOGL, DIAPH3, SCAMP5, SCD, OTULINL, CBFA2T3, SSBP2, FBXO43, CGREF1, LRRC59, JAM2, OCLN, TXNIP, SMCO4, SLC7A5, EXOSC2, LYPD6B, SLC25A4, PRKCE, MYC, PEDS1,
NMT2, HMGB1, TICRR, GOLGA8R, CD79B, GZMA, GPR160, SIRT5, JHY, PTPDC1, RCCD1, CEP15, LRRTM4, FKTN, TLR9, KDF1, BUB1B, PALLD, SMYD2, HOMER1, SFXN2, AMMECR1, TMSB15C, KLHL5, CFAP96,
RUBCNL, FAM161A, SUN1, IFRD2, SLC22A5, PRR11, TFDP1, SKA3, CDC7, TANC1, CENPO, RMI1, LBR, TRIQK, N4BP2, MELK, CR1L, BRCA1, TMEM156, RORA, PPP2R3B, NDUFAF6, LGMN, ORC4, DBN1,
BHLHA15, EPB41L4B, GCNT2, SFTPA2, PTK2, ZDHHC6, HDGFL3, SYPL1, KIF22, PYCR1, TIMD4, ADPGK, RPS4Y1, DTX1, PRXL2A, PRKAR1B, AFF3, STK17B, FRMD4B, GLUL, TCF19, ARHGEF4, C5, FJX1, ENPP4,
CUZD1, SCAMP1, KIF18A, AGPAT5, TNFRSF11A, MICAL3, RHOBTB3, CCDC74A, TWSG1, P4HB, HDHD5, TMEM38A, KLHL23, ARL4A, NRCAM, RUNDC3B, CHST10, AK8, PPIH, DYNC2I2, STRADB, LNPK, FYN, NFATC1, STIL,
RASA3, ZCCHC14, SSR3, TAGAP, PPM1L, CDCA3, ARSG, ZBTB8A, TPBG, MRPL32, DDX3Y, DNMBP, SLC45A3, SLC25A36, ORC6, TMTC4, POTEI, CYP51A1, DERL3, TMX3, ERICH3, PIGR, ZNF391, JAM3, FLT1,
IL13RA1, BIRC5, ACTR6, SEC61B, ANK2, SLC35E3, MAP3K8, CD27, NCF4, ID3, DHFR, PLEKHF2, ANXA2, NCAPG, TNFRSF10A, ATP2B4, GTF2IRD2B, ALPK2, SH3RF3, ENDOG, FBLN5, NACC2, MID1IP1, GPER1, HSH2D,
PTAFR, SEC61G, CCDC150, NRN1, MS4A7, EPAS1, GJD3, URM1, HMX3, SETD4, HECTD2, TMSB4Y, MLXIP, RNF130, H2AX, ZC3H12B, H2AC21, ST6GAL1, TFRC, STOM, UST, CD83, GNE, GNL3, GPC5,
KIF15, SMIM11, PKMYT1, ECE1, SPARC, CLVS1, ADAM9, CDC45, SAMSN1, ZBTB26, COL4A4, MGAT5, FAM120AOS, FBXO5, PRTFDC1, FAM89A, ZNF138, NOP58, CDC20, CR1, NCS1, MELTF, SGCE, HSPA13, MCM7,
DBNDD1, FCGR2B, ELOVL7, ZNF358, CYB561, CIP2A, RECK, PROC, EYA1, CHI3L2, IMPA2, DNASE1L3, DCK, CD19

Down-regulated or lower (1097):
AARS1, ABCA4, ABCC9, ABCF1, ABHD4, ABR, ACADM, ACAP1, ACAP2, ACER2, ACKR4, ACTA2, ACTN1, ACTN4, ACTR1A, ACTR2, ADA, ADAM8, ADAR, ADD1, ADGRD1, ADGRE1, ADGRG5, ADGRG6, ADGRL2,
ADNP, ADO, ADRM1, AEBP2, AFAP1L2, AFTPH, AGO1, AGPAT3, AGRN, AHCYL1, AHCYL2, AHDC1, AHNAK, AHR, AHRR, AJAP1, AKAP6, AKR1C1, ALAS1, ALDH2, ALKBH5, AMMECR1L, AMPD2, AMPD3, ANK3,
ANKFY1, ANKRD13C, ANKRD30A, ANKRD33B, ANKRD44, ANKRD52, ANP32A, ANTXR2, ANXA11, ANXA6, AP1B1, AP1M1, AP2A1, AP2B1, APBB1IP, APBB2, APOBEC3C, APOBEC3F, AQP9, ARAP1, ARF3, ARFGEF1, ARFGEF2, ARHGAP23, ARHGAP26,
ARHGAP31, ARHGAP9, ARHGDIA, ARHGEF11, ARHGEF12, ARHGEF3, ARPC2, ARRB1, ARRB2, ASAP1, ASB8, ASCC3, ASMTL, ASPH, ATAD2B, ATF7, ATG2A, ATMIN, ATN1, ATP11B, ATP1B1, ATP2A3, ATP6V0C, ATP9A, ATRX,
ATXN2, ATXN7, ATXN7L3, BACC1, BACE2, BAG6, BARX2, BASP1, BAZ1A, BAZ2A, BBOX1, BBX, BCAS3, BCL11B, BCL2L1, BCL2L11, BCL3, BCL9L, BCLAF1, BCOR, BCR, BMF, BRAF, BRD10, BRD4,
BTBD3, BTG1, BTG2, C11orf24, C2orf69, CA4, CACNA1E, CALCOCO2, CAMTA2, CAPN1, CAPN2, CAPZB, CARM1, CARMIL1, CASC3, CASP1, CAVIN2, CBLN2, CBX1, CBX6, CCDC186, CCL22, CCL3, CCL4, CCND1,
CCND3, CCR7, CCSAP, CD200, CD274, CD2AP, CD37, CD38, CD44, CD6, CD74, CD82, CD84, CD93, CD99L2, CDH8, CDPF1, CDV3, CDYL2, CELF1, CEMIP2, CEP170, CEP85L, CERS6, CFLAR,
CHD3, CHMP4B, CHORDC1, CHRM3, CIC, CLASP1, CLDN1, CLEC17A, CLIC2, CLIC6, CLPTM1L, CLSTN1, CLSTN3, CLUH, CMBL, CNDP2, CNN2, CNN3, CNRIP1, CNTLN, COASY, COG1, COG7, COL8A1, COPG2,
CORO1A, CORO1C, COTL1, COX10, CPA5, CPEB4, CPNE8, CREBBP, CREBL2, CREBRF, CRTAP, CRYBG1, CSDE1, CSF1, CSRNP1, CSRNP2, CST3, CSTF2T, CT45A10, CTC1, CTDSP2, CTDSPL, CTNNA1, CTNND2, CTR9,
CTSA, CTSD, CXCR3, CXorf38, CYB5R3, CYFIP1, CYFIP2, CYLD, CYP2S1, CYS1, DAAM1, DAPK1, DCAF4L2, DCAF5, DCAF7, DCTN1, DDB1, DDR2, DDX23, DDX24, DDX3X, DENND4B, DENND4C, DENND5B, DEPP1,
DGKI, DGKZ, DHX30, DHX37, DHX38, DIAPH1, DIDO1, DIP2B, DLAT, DLG1, DMD, DNAH17, DNAJB5, DNAJC6, DOCK10, DOCK2, DOCK5, DOCK9, DPEP2, DPF2, DPP3, DRAM1, DRG2, DROSHA, DSE,
DTX4, DUSP22, DUSP4, DUSP5, DUSP7, DYNC1I2, DYNC1LI1, EDC4, EEF1D, EEF2, EEF2K, EFHD2, EFR3A, EGR2, EGR3, EHBP1, EIF3A, EIF3C, EIF3D, EIF4B, EIF4ENIF1, EIF4G1, EIF4G2, EIF4G3, ELAC2,
ELAVL4, ELMO2, EMC10, ENTPD2, EPG5, EPHB1, EPS8, ERCC6, ESAM, ETV3L, F11R, F13A1, F2R, FAM120B, FAM169A, FAM174B, FAM222B, FARP1, FAT4, FATE1, FBN1, FBXO21, FBXO31, FBXO46, FBXW7,
FCHSD2, FCRL4, FDXR, FEM1C, FERMT3, FGD6, FHIP1A, FIG4, FLCN, FLII, FLNA, FMNL3, FNDC3A, FNIP2, FOXN3, FOXO3, FOXP4, FRMD4A, FRMD8, FSCN1, FSTL5, FTO, FTSJ3, FUT7, FXR1,
FXR2, FXYD2, FXYD5, GABARAP, GABRA3, GABRA4, GABRQ, GADD45A, GAK, GBP2, GBP4, GBP5, GCC1, GDI1, GHR, GIGYF2, GIMAP4, GLB1, GLDC, GLS2, GMIP, GNAQ, GNAS, GNB1, GOPC,
GPR132, GPR137B, GPR153, GPR39, GPR55, GRAMD1A, GRB2, GRID1, GRIN2A, GRK3, GSK3B, GSPT2, GTF3C3, GTF3C6, GTPBP1, GYS1, H2BC4, HACD4, HADHA, HARS1, HBE1, HCK, HCLS1, HDAC2, HEG1,
HELB, HEXIM1, HIF1AN, HIVEP1, HLA-A, HLA-B, HLA-DOA, HLA-DPA1, HLA-DQA1, HLA-DQB2, HLA-DRB3, HLA-E, HMCES, HNF1B, HNRNPLL, HNRNPUL1, HOOK1, HS3ST3B1, HSDL2, HSP90AA1, HSPA12A, HSPA9, HSPB1, HSPG2, HSPH1,
HTR1B, HTR1F, HTRA3, ICAM1, ICE1, IDS, IER3, IER5, IFIH1, IFIT2, IGF2R, IL10RA, IL13RA2, IL18BP, IL1B, IL1R1, IL21R, IL2RA, IL2RG, IL32, IL4I1, ILDR1, INKA2, INPP4A, INPP4B,
INPP5D, INTS1, INTS8, IPCEF1, IQSEC1, IRF1, IRF2, IRF5, IRF9, IRS2, ISCU, ITGAL, ITGB2, ITGB7, ITM2B, ITM2C, ITSN1, ITSN2, IVD, JADE2, JAG1, JAK2, JAK3, JUP, KAZN,
KCNC4, KCND2, KCNJ2, KCNJ3, KCNMA1, KCTD1, KCTD2, KDM2A, KDM3B, KHDRBS3, KIAA0232, KIAA0513, KICS2, KIF1C, KIF3A, KIF3B, KLHL9, KLK1, KPNA6, KRT3, KYNU, LAD1, LAG3, LAMP1, LAMP3,
LASP1, LATS1, LCE1E, LEF1, LGALS3BP, LGALS9, LIF, LIMA1, LIMK1, LITAF, LIX1L, LMNA, LMO4, LOC102724428, LONP2, LPL, LRCH3, LRIG3, LRP10, LSP1, LTV1, LUZP1, LY6D, LZTS1, MACC1,
MACF1, MACROD2, MAD1L1, MAFG, MAGEA1, MAGEA6, MAGEC2, MAGED1, MAN2B1, MAP1S, MAP2K2, MAP2K3, MAP3K2, MAP3K20, MAP3K4, MAP3K5, MAP4, MAP4K2, MAPK10, MARCHF8, MARVELD1, MAST3, MAST4, MB21D2, MBD4,
MBOAT2, MCAM, MCC, MCL1, MCTP2, MED12, MED16, MED23, MED24, MED25, MEF2D, METAP2, METTL16, MEX3B, MFN2, MGLL, MIA3, MICAL1, MIER2, MINK1, MKNK2, MNDA, MOB1B, MOB3A, MOB3B,
MOGAT3, MON1B, MON2, MOXD1, MREG, MRFAP1, MRTFA, MSN, MT2A, MTA2, MTARC2, MTHFD1L, MTMR14, MTMR4, MTMR9, MTUS1, MUC13, MVP, MXD4, MYBBP1A, MYEOV, MYG1, MYH10, MYH9, MYO16,
MYO18A, MYO1E, MYO3B, MYO5A, MYO6, N4BP1, NAB2, NAPSA, NBEAL2, NBR1, NCALD, NCAPG, NCKAP1L, NCOA1, NCOA2, NCOA7, NCOR1, NCR2, NDFIP1, NDUFS2, NECTIN1, NEDD1, NEDD4L, NEDD9, NEK9,
NFKB1, NFKBIA, NIBAN1, NIN, NIPAL3, NISCH, NKAIN2, NLRP2, NOL4, NOL4L, NOP53, NOP9, NRBP1, NSF, NT5DC1, NUB1, NUMB, NUP43, NUP62, OAS3, OCA2, OGFOD1, OLAH, OR2V1, OSTF1,
OTUD4, OTUD5, PABPC1, PABPC4, PACS1, PAFAH1B1, PAGE5, PARP12, PARP9, PARVB, PATJ, PAX9, PBX3, PBXIP1, PCBP1, PCBP2, PCDHB11, PCDHGB3, PCGF2, PCMTD1, PCNX3, PCTP, PDE10A, PDLIM1, PDLIM5,
PEA15, PELP1, PEPD, PER1, PEX26, PFKM, PFN1, PHYHIP, PI4KA, PI4KB, PIK3C2B, PIK3CB, PIK3R1, PIK3R3, PIKFYVE, PIP4K2B, PIP5K1B, PIP5K1C, PITPNA, PKN1, PLA1A, PLAA, PLBD2, PLCG2, PLEC,
PLEK, PLEKHG1, PLEKHG2, PLEKHM2, PLEKHO1, PLEKHO2, PLIN2, PML, PNKD, PNRC1, POLR1A, POLR2A, POU3F1, PPFIA1, PPFIBP1, PPHLN1, PPIL4, PPM1B, PPM1M, PPP1R11, PPP1R12A, PPP1R16B, PPP1R18, PPP1R7, PPP1R9B,
PPP2R1A, PPP2R2C, PPP2R5A, PPP3CB, PRAG1, PRCC, PRDM2, PREX1, PRG2, PRKAR1A, PRKCA, PRKCB, PRKCD, PRKCSH, PRKD2, PRMT2IP, PROC, PRPF19, PRPF31, PRPSAP2, PRR13, PRSS50, PSD3, PTGES2, PTGS2,
PTK2B, PTMS, PTPN1, PTPN12, PTPN14, PTPN23, PTPN6, PTPRE, PTPRK, PWP2, R3HDM1, RAB13, RAB1B, RAB21, RAB29, RAB2A, RAB3GAP1, RAB5B, RAB7A, RABGAP1L, RAC2, RALB, RALGAPA1, RALGAPA2, RARA,
RASAL3, RASGRP1, RASGRP3, RASSF2, RASSF3, RB1, RBL2, RBM15B, RBM42, RCBTB2, RDX, RELA, REV3L, RFFL, RFLNB, RFTN1, RFX5, RGPD1, RGS16, RHOC, RHOG, RHOQ, RHPN2, RIGI, RILPL2,
RIN3, RIOX1, RIPK1, RNASEK, RNF11, RNF152, RNF167, RNF168, RNF19B, RNF38, RNF4, RNPEP, RNPEPL1, ROBO1, ROBO2, RPAP3, RPRD2, RPS6KA1, RSU1, RTCB, RUBCN, RUNX1, RUNX3, SART3, SBF1,
SCAF1, SCAMP2, SCD5, SCRN1, SDC4, SEC14L2, SEC24C, SEMA4B, SEMA6A, SEMA7A, SEPHS2, SERINC1, SERINC2, SERPINB2, SERPINB9, SESN1, SESN2, SF1, SF3A1, SGPP2, SH2B3, SH2D3C, SH3BGRL3, SH3BP1, SH3GLB1,
SHKBP1, SHROOM3, SHTN1, SIDT2, SIK2, SIPA1L3, SIRPG, SLAMF1, SLC15A3, SLC25A44, SLC2A13, SLC35D2, SLC43A2, SLC6A4, SLC7A2, SLC7A6, SLFN13, SLFN5, SMAD1, SMAP2, SMARCA2, SMARCA5, SMARCC2, SMARCD1, SMCR8,
SNX19, SNX20, SNX27, SOCS1, SOCS2, SORBS1, SOS1, SP140, SPATA18, SPATS2, SPCS1, SPECC1, SPG11, SPHKAP, SPOCK1, SPOCK2, SPRYD3, SQSTM1, SRC, SRF, SRPRA, SRRM1, SS18, SSH1, SSTR2,
SSX1, ST3GAL2, ST3GAL6, STAP2, STAT2, STAT3, STAT5A, STAT5B, STAT6, STAU1, STK10, STK4, STX4, STX6, SUDS3, SUPT5H, SUPT6H, SUSD6, SWAP70, SYK, SYNE1, SYNE3, SYNPO, SYNRG, SYT12,
TAC4, TACC1, TACR1, TAOK3, TAPBP, TASL, TBC1D30, TBC1D4, TBK1, TBX21, TCF25, TCF7, TDO2, TENM3, TEP1, TERF2IP, TFCP2, TFIP11, TGFB1, TGFBRAP1, TGOLN2, THEMIS2, THRAP3, TIAM1, TIMP1,
TLE4, TLN1, TLN2, TM7SF3, TMEM109, TMEM127, TMEM131, TMEM138, TMEM178B, TMOD3, TNF, TNFAIP3, TNFRSF19, TNFRSF1B, TNFRSF8, TOM1, TOP3A, TOX4, TP53, TP53BP2, TP73, TPO, TPST2, TRAF1, TRAF3,
TRAFD1, TRAPPC1, TRAPPC10, TRAPPC11, TREM1, TRIB1, TRIM22, TRIM26, TRIM28, TRIM33, TRIM38, TRIM51, TRIM6-TRIM34, TRIM61, TRIM8, TSPAN11, TSPAN33, TSPYL1, TTC9, TTYH3, TULP4, TUT7, TXLNA, TYK2, TYRP1,
TYW3, UBA7, UBALD2, UBC, UBD, UBE2H, UBE2R2, UBE2V1, UBE2Z, UBQLN2, UGT2A3, UNC13B, UNC13D, USP12, USP22, USP32, USP4, USP47, USP5, UVRAG, VASP, VAT1, VAV1, VAV2, VCF1,
VIM, VPS16, VPS26B, VPS35L, VPS53, VTA1, WAPL, WAS, WASF2, WASHC2A, WASHC5, WBP2, WDFY1, WDFY3, WDR1, WDR59, WDR81, WIPF1, WIPF2, WNK1, WWP1, WWTR1, XIRP1, XIRP2, XPC,
XPO6, XRRA1, YARS1, YBX3, YLPM1, YTHDC2, YY1AP1, ZBTB18, ZBTB38, ZBTB4, ZC3H14, ZC3HAV1, ZCCHC2, ZDHHC18, ZDHHC21, ZDHHC5, ZER1, ZFAND3, ZFC3H1, ZFP36, ZFP36L1, ZFP36L2, ZFYVE1, ZIM3, ZMAT2,
ZMAT3, ZNF227, ZNF234, ZNF24, ZNF275, ZNF318, ZNF432, ZNF462, ZNF516, ZNF518B, ZNF521, ZNF548, ZNF558, ZNF615, ZNF638, ZNF641, ZNF687, ZNF805, ZNF808, ZNF816, ZSWIM4, ZZEF1

Gene set: GSE135030 11 V 1 FLUDARABINE HUMAN
Study: GSE135030
